# NEURL1B

Organism: Homo sapiens
Source: Harmonizome dataset CM4AI KOLF21J CRISPRi Gene Perturbation Atlas
Set type: gene perturbation
Association: gene-gene perturbation associations by differential expression of gene A following perturbation of gene B
Measurement: gene expression by RNA-seq

neuralized E3 ubiquitin protein ligase 1B (NCBI Entrez Gene Database, 54492)

Increased expression (232):
SLC22A16 TEX13B CASP4 PEAR1 AZGP1 CLEC19A OR10A6 DSG3 PAX9 EPHX4 OLIG2 PGAM4 FABP1 KLHL35 CFHR4 LAPTM5 ZNF285 DNAJC5G NIPSNAP3B FBXL8 NANOS2 SCGB3A1 BTK XCL2 ASB10
SCNN1G C1GALT1C1L SETSIP GPR107 IL2RG LGALS2 CLEC14A TMC2 SP5 KCNU1 ABCA4 PNOC TTLL2 ADH1C DIRAS2 GYPB PLXNB3 PECAM1 SERF1B C16orf89 AVPR2 EDDM3A CPB2 TP53INP2 ZNF99
LOC114841035 GASK1B ASDURF ARX PROP1 HTRA4 TMPRSS3 IQCF3 PAPOLG RDH8 FCMR SPATA46 H2BC3 OR56B2 CIMIP4 THSD8 FAM237A ADAMTSL4-AS2 OOSP4B TMA7B H4C15 LY6L H2BW2 C15orf62 KL
CIMAP2 IL5 NPIPB9 CYP3A4 OR2AT4 CATSPER1 ANXA10 CD48 TEX101 PCDHB10 MTNR1B NHLRC1 TLR3 CSF2 DLK2 PNPLA1 TAS1R1 PGA5 LRRC3C GSC FOXI2 EXOC3L4 GJD2 LBHD1 NDUFB7
GP1BB CPA3 NPBWR1 CLEC4C MAB21L1 POU2AF1 CCDC27 DRD5 APBB1IP CSRNP2 AGXT2 SLC6A12 GOLGA6B NPPA LRRC43 RBMXL2 TCEA2 SLC13A2 CST7 POF1B BTNL8 SPATA31A1 CAMK2A PRR23A THBD
TEX12 ALDH3A1 GSC2 EFCC1 CAPSL ERVV-2 LAMB3 FKBP1C VPS13A DMRTB1 ITGAX RIBC1 TRIM7 PRPH LENEP CHRNA1 SLC17A8 PIP PPIB OTOP3 OR4D2 HIGD2B SLC38A3 CHST5 CLEC7A
ZP2 MMRN1 GH1 LST1 CLEC2A R3HDML BPIFC ICAM2 NLRP5 CCNO DNAH8 ABCD2 KCNJ10 PIK3R6 CLCA1 C5AR2 CD33 BATF2 RNF148 WFDC13 TPRX1 PLA2G4D TBC1D28 APOL1 FAM25C
IL10RA TEX35 GPR50 C1orf174 ATP5PD LGALS14 FAM86B2 SERF1A GINS1 SAAL1 GRWD1 ZDHHC19 LANCL3 AMN PSMD4 RAD21 INTS2 VCX C19orf44 ALYREF PRR22 GDF6 SRSF9 OR4D1 ADAMTSL3
ZNF610 POU6F2 PPP1R7 HKDC1 XRCC6 NETO1 ARNT RAD54B FOXD1 PIMREG DLL1 SUPT20H MOAP1 DYNC1LI1 NGRN LMO3 SNF8 MLF1 GRM5 CNTN1 MANF PIGQ PTPRJ RBM17 GUSB
TNRC6B TMEM97 SPATA2 SEMA3E STAMBP ZNF606 MET

Decreased expression (88):
- VEGFD (vascular endothelial growth factor D)
- GDNF (glial cell derived neurotrophic factor)
- CSGALNACT1 (chondroitin sulfate N-acetylgalactosaminyltransferase 1)
- CNN2 (calponin 2)
- GPR22 (G protein-coupled receptor 22)
- ADAD2 (adenosine deaminase domain containing 2)
- RGL4 (ral guanine nucleotide dissociation stimulator like 4)
- PTGER3 (prostaglandin E receptor 3)
- PKN3 (protein kinase N3)
- TMEM121 (transmembrane protein 121)
- MYO16 (myosin XVI)
- NFAM1 (NFAT activating protein with ITAM motif 1)
- RNF39 (ring finger protein 39)
- FAM90A1 (family with sequence similarity 90 member A1)
- VSTM2A (V-set and transmembrane domain containing 2A)
- BICC1 (BicC family RNA binding protein 1)
- CLDN15 (claudin 15)
- HEY1 (hes related family bHLH transcription factor with YRPW motif 1)
- TRPA1 (transient receptor potential cation channel subfamily A member 1)
- SLC22A1 (solute carrier family 22 member 1)
- WDR93 (WD repeat domain 93)
- PRR18 (proline rich 18)
- CIROZ (ciliated left-right organizer protein containing ZP-N domains)
- NPNT (nephronectin)
- HRH1 (histamine receptor H1)
- UPK3B (uroplakin 3B)
- CHRNG (cholinergic receptor nicotinic gamma subunit)
- ROBO4 (roundabout guidance receptor 4)
- NLRP6 (NLR family pyrin domain containing 6)
- LAG3 (lymphocyte activating 3)
- DAND5 (DAN domain BMP antagonist family member 5)
- ZNF362 (zinc finger protein 362)
- RGS11 (regulator of G protein signaling 11)
- C1orf105 (chromosome 1 open reading frame 105)
- HGH1 (HGH1 cochaperone)
- PCDHGA4 (protocadherin gamma subfamily A, 4)
- SLC22A24 (solute carrier family 22 member 24)
- PCDHA11 (protocadherin alpha 11)
- MSMP (microseminoprotein, prostate associated)
- IER5L (immediate early response 5 like)
- MAPK15 (mitogen-activated protein kinase 15)
- TRPM1 (transient receptor potential cation channel subfamily M member 1)
- TMEM86B (transmembrane protein 86B)
- TMPRSS6 (transmembrane serine protease 6)
- DLEC1 (DLEC1 cilia and flagella associated protein)
- PGBD4 (piggyBac transposable element derived 4)
- GPN2 (GPN-loop GTPase 2)
- HECTD1 (HECT domain E3 ubiquitin protein ligase 1)
- SPSB1 (splA/ryanodine receptor domain and SOCS box containing 1)
- TMEM260 (transmembrane protein 260)
- ZBED1 (zinc finger BED-type containing 1)
- MAGI1 (membrane associated guanylate kinase, WW and PDZ domain containing 1)
- CAPN5 (calpain 5)
- CALY (calcyon neuron specific vesicular protein)
- STX17 (syntaxin 17)
- CADM2 (cell adhesion molecule 2)
- ZNF837 (zinc finger protein 837)
- PSORS1C2 (psoriasis susceptibility 1 candidate 2)
- MAT1A (methionine adenosyltransferase 1A)
- RAB39A (RAB39A, member RAS oncogene family)
- PRRT2 (proline rich transmembrane protein 2)
- SNX19 (sorting nexin 19)
- RBM12 (RNA binding motif protein 12)
- MGA (MAX dimerization protein MGA)
- FNBP1 (formin binding protein 1)
- MAGT1 (magnesium transporter 1)
- CRB2 (crumbs cell polarity complex component 2)
- REEP1 (receptor accessory protein 1)
- ELMO3 (engulfment and cell motility 3)
- GNPAT (glyceronephosphate O-acyltransferase)
- SMIM38 (small integral membrane protein 38)
- YAE1 (YAE1 maturation factor of ABCE1)
- CFAP251 (cilia and flagella associated protein 251)
- RYR1 (ryanodine receptor 1)
- IFT80 (intraflagellar transport 80)
- IGFL4 (IGF like family member 4)
- UBP1 (upstream binding protein 1)
- RAI1 (retinoic acid induced 1)
- EID3 (EP300 interacting inhibitor of differentiation 3)
- MKNK1 (MAPK interacting serine/threonine kinase 1)
- LYAR (Ly1 antibody reactive)
- MYO1H (myosin IH)
- RCBTB1 (RCC1 and BTB domain containing protein 1)
- ATXN2L (ataxin 2 like)
- TAF11 (TATA-box binding protein associated factor 11)
- LPIN3 (lipin 3)
- PPP2R1B (protein phosphatase 2 scaffold subunit Abeta)
- ADAM19 (ADAM metallopeptidase domain 19)
